Set: Lidocaine (hydrochloride)_SW 900
Species: Homo sapiens
Database: Harmonizome dataset Tahoe Therapeutics Tahoe 100M Perturbation Atlas
Description: Lidocaine (hydrochloride) perturbation in SW 900 cell line (Tahoe Therapeutics)
Set type: drug perturbation
Association: gene-drug perturbation associations by differential expression of gene following drug perturbation
Measurement: gene expression by RNA-seq

Increased expression (100):
EXT1, HMGA2, FN1, TMEM156, PLEKHA5, NTN4, NRP1, ASPH, GLIS3, VCL, LOC112694756, ATP2B1, OSMR, ITGA1, SEPTIN9, ABCA1, ITGA2, TBC1D8, SMAD3, IFI27, CYP1B1, MAP4K4, RNF213, PITPNC1, LTBP1,
HIPK2, DST, MYH9, NR3C1, ETV1, TFPI, CDH11, KSR1, CLIP2, MBNL1, FNDC3B, PLCB1, SYT1, KCNQ5, RAB10, NXN, ZC3HAV1, TPI1, SVIL, RICTOR, WWTR1, KLHL5, ACTG1, SFTPA2, CENPF,
FOXP1, BPTF, FTL, YWHAZ, FLNA, MLPH, RASAL2, TRIO, RBMS1, MKLN1, FHL2, SHB, PALLD, SMURF2, LAMC1, ATP2B4, CD44, RAB31, EPS8, ECE1, SLC38A2, LMNA, TGFB2, MYO10, LOC102724023,
ENAH, GAPDH, ARID4B, NPAS2, MX2, SIPA1L1, DUSP16, ITGA3, BICD1, PELO, ERRFI1, ADAR, SPRED2, ATXN1, ERBIN, CAPN2, ANKRD28, LY6E, HIVEP2, ABR, RUNX2, SSH1, SDC2, EIF2AK2, UBASH3B

Decreased expression (100):
- HSP90B1 (heat shock protein 90 beta family member 1)
- HSPA5 (heat shock protein family A (Hsp70) member 5)
- CANX (calnexin)
- NDRG1 (N-myc downstream regulated 1)
- P4HB (prolyl 4-hydroxylase subunit beta)
- UBC (ubiquitin C)
- SLC5A3 (solute carrier family 5 member 3)
- CXCL8 (C-X-C motif chemokine ligand 8)
- PTMA (prothymosin alpha)
- RPS27A (ribosomal protein S27a)
- NPM1 (nucleophosmin 1)
- MRPS6 (mitochondrial ribosomal protein S6)
- GBE1 (1,4-alpha-glucan branching enzyme 1)
- TMSB10 (thymosin beta 10)
- CALR (calreticulin)
- SOD2 (superoxide dismutase 2)
- PDIA4 (protein disulfide isomerase family A member 4)
- SPDYA (speedy/RINGO cell cycle regulator family member A)
- PDIA3 (protein disulfide isomerase family A member 3)
- GFPT1 (glutamine--fructose-6-phosphate transaminase 1)
- PLOD2 (procollagen-lysine,2-oxoglutarate 5-dioxygenase 2)
- IGFBP3 (insulin like growth factor binding protein 3)
- LIMCH1 (LIM and calponin homology domains 1)
- ZNF292 (zinc finger protein 292)
- PTGS2 (prostaglandin-endoperoxide synthase 2)
- ERO1B (endoplasmic reticulum oxidoreductase 1 beta)
- LRRC23 (leucine rich repeat containing 23)
- PDIA6 (protein disulfide isomerase family A member 6)
- CALU (calumenin)
- ARL6IP1 (ARL6 interacting reticulophagy regulator 1)
- IFRD1 (interferon related developmental regulator 1)
- TMEM263 (transmembrane protein 263)
- EIF2AK3 (eukaryotic translation initiation factor 2 alpha kinase 3)
- CADM1 (cell adhesion molecule 1)
- KDM3A (lysine demethylase 3A)
- ENO2 (enolase 2)
- NAMPT (nicotinamide phosphoribosyltransferase)
- ERO1A (endoplasmic reticulum oxidoreductase 1 alpha)
- PAG1 (phosphoprotein membrane anchor with glycosphingolipid microdomains 1)
- UAP1 (UDP-N-acetylglucosamine pyrophosphorylase 1)
- ARF4 (ARF GTPase 4)
- MMP13 (matrix metallopeptidase 13)
- OGA (O-GlcNAcase)
- FRY (FRY microtubule binding protein)
- SERPINE2 (serpin family E member 2)
- MT2A (metallothionein 2A)
- CAPZA2 (capping actin protein of muscle Z-line subunit alpha 2)
- RABGEF1 (RAB guanine nucleotide exchange factor 1)
- SUCO (SUN domain containing ossification factor)
- COG6 (component of oligomeric golgi complex 6)
- RPL23 (ribosomal protein L23)
- TUFT1 (tuftelin 1)
- RAB1A (RAB1A, member RAS oncogene family)
- POU2F2 (POU class 2 homeobox 2)
- KCNMA1 (potassium calcium-activated channel subfamily M alpha 1)
- ACBD3 (acyl-CoA binding domain containing 3)
- RNMT (RNA guanine-7 methyltransferase)
- HNRNPA2B1 (heterogeneous nuclear ribonucleoprotein A2/B1)
- BNIP3L (BCL2 interacting protein 3 like)
- SEPTIN2 (septin 2)
- RSF1 (remodeling and spacing factor 1)
- FGF18 (fibroblast growth factor 18)
- CCDC138 (coiled-coil domain containing 138)
- TMF1 (TATA element modulatory factor 1)
- SRP54 (signal recognition particle 54)
- SLC2A3 (solute carrier family 2 member 3)
- BTBD9 (BTB domain containing 9)
- GPR75-ASB3 (GPR75-ASB3 readthrough)
- HNRNPDL (heterogeneous nuclear ribonucleoprotein D like)
- SNX14 (sorting nexin 14)
- CRELD2 (CRELD disulfide isomerase 2)
- ELOVL5 (ELOVL fatty acid elongase 5)
- LAMB3 (laminin subunit beta 3)
- TOR1AIP2 (torsin 1A interacting protein 2)
- SPAG9 (sperm associated antigen 9)
- FAM13A (family with sequence similarity 13 member A)
- MORF4L2 (mortality factor 4 like 2)
- LMAN1 (lectin, mannose binding 1)
- HBP1 (HMG-box transcription factor 1)
- PIM3 (Pim-3 proto-oncogene, serine/threonine kinase)
- INTS6 (integrator complex subunit 6)
- SEL1L (SEL1L adaptor subunit of SYVN1 ubiquitin ligase)
- DNAJC3 (DnaJ heat shock protein family (Hsp40) member C3)
- TFG (trafficking from ER to golgi regulator)
- MON2 (MON2 regulator of endosome-to-Golgi trafficking)
- HERPUD1 (homocysteine inducible ER protein with ubiquitin like domain 1)
- SMAP1 (small ArfGAP 1)
- NDEL1 (nudE neurodevelopment protein 1 like 1)
- FOSL1 (FOS like 1, AP-1 transcription factor subunit)
- ZNF841 (zinc finger protein 841)
- TTC23L (tetratricopeptide repeat domain 23 like)
- PPP1CB (protein phosphatase 1 catalytic subunit beta)
- TENT4A (terminal nucleotidyltransferase 4A)
- CAMTA1 (calmodulin binding transcription activator 1)
- CSGALNACT2 (chondroitin sulfate N-acetylgalactosaminyltransferase 2)
- MBD5 (methyl-CpG binding domain protein 5)
- RANBP2 (RAN binding protein 2)
- RBPJ (recombination signal binding protein for immunoglobulin kappa J region)
- RHEB (Ras homolog, mTORC1 binding)
- SEC23A (SEC23 homolog A, COPII component)
